# trichostatin A-1793

Organism: Homo sapiens
Source: Harmonizome dataset CMAP Signatures of Differentially Expressed Genes for Small Molecules
Set type: small molecule perturbation
Association: gene-small molecule associations by differential expression of gene following small molecule perturbation
Measurement: gene expression by microarray

Increased expression (100):
ABHD6, ABTB2, ACSL3, ADRB2, ANGPTL4, AQP3, ARG2, ARHGAP26, ARID5B, ASMTL, ATP7A, AVPI1, BACH2, BAIAP2, BAMBI, BCL6, BMAL1, CCN1, CCN2, CCNA1, CDC42EP3, CDKN1A, CFAP69, CORO1A, CRISPLD2,
CTH, CXCR4, DHRS2, DNAJC12, DNAJC6, DOP1A, DUSP1, DUSP10, DUSP5, DUSP6, EFNB2, EGR2, ELF3, ELOVL4, EMP1, F11R, FABP4, FLRT3, FSCN1, FYN, GLRX, GMCL1, GMPR, GPRC5A, GTF2B,
H1-0, H1-10, ID2, IL1RAP, INSIG1, IRF6, IRS2, KIF5C, LMCD1, LPIN1, MAP2K3, MAT2A, MGAT2, MMP1, MYBL1, NEAT1, NEDD4L, NEDD9, NFIL3, NHERF1, PCDH9, PDGFRA, PI4K2A, PMAIP1, PRKCD,
PTGER4, RAB11FIP1, RAI2, RGL1, RGS4, RHOB, RNF24, SH3GL3, SLC30A1, SPTAN1, SQLE, ST3GAL5, STARD5, STAT1, STC1, STK17B, STOM, SYNE3, SYT1, SYTL2, TAOK3, TNIK, TUBB2B, TUFT1, ZCCHC24

Decreased expression (100):
- ZSCAN31 (zinc finger and SCAN domain containing 31)
- TOR3A (torsin family 3 member A)
- NACC2 (NACC family member 2)
- KMT5B (lysine methyltransferase 5B)
- ADNP (activity dependent neuroprotector homeobox)
- LRIF1 (ligand dependent nuclear receptor interacting factor 1)
- SCAF8 (SR-related CTD associated factor 8)
- DEPDC1 (DEP domain containing 1)
- LPAR1 (lysophosphatidic acid receptor 1)
- HMGA2 (high mobility group AT-hook 2)
- CLCF1 (cardiotrophin like cytokine factor 1)
- EXOSC10 (exosome component 10)
- ZCCHC10 (zinc finger CCHC-type containing 10)
- GLMN (glomulin)
- TTC31 (tetratricopeptide repeat domain 31)
- CUL1 (cullin 1)
- SFMBT1 (Scm like with four mbt domains 1)
- JADE1 (jade family PHD finger 1)
- PYCARD (PYD and CARD domain containing)
- SERPINH1 (serpin family H member 1)
- WDR6 (WD repeat domain 6)
- BRIX1 (biogenesis of ribosomes BRX1)
- PAGR1 (PAXIP1 associated glutamate rich protein 1)
- STRN4 (striatin 4)
- ZC3H4 (zinc finger CCCH-type containing 4)
- LRFN4 (leucine rich repeat and fibronectin type III domain containing 4)
- PHF11 (PHD finger protein 11)
- MACROH2A2 (macroH2A.2 histone)
- INHBB (inhibin subunit beta B)
- TGFB1I1 (transforming growth factor beta 1 induced transcript 1)
- STXBP3 (syntaxin binding protein 3)
- MX1 (MX dynamin like GTPase 1)
- MEPCE (methylphosphate capping enzyme)
- FST (follistatin)
- TRIB3 (tribbles pseudokinase 3)
- CBR3 (carbonyl reductase 3)
- PPAN (peter pan homolog)
- STBD1 (starch binding domain 1)
- RCC1L (RCC1 like)
- GBX2 (gastrulation brain homeobox 2)
- LUC7L2 (LUC7 like 2, pre-mRNA splicing factor)
- ZNF532 (zinc finger protein 532)
- SMARCAL1 (SNF2 related chromatin remodeling annealing helicase 1)
- RPRD2 (regulation of nuclear pre-mRNA domain containing 2)
- SIM2 (SIM bHLH transcription factor 2)
- SETD1B (SET domain containing 1B, histone lysine methyltransferase)
- PXDC1 (PX domain containing 1)
- CASD1 (CAS1 domain sialic acid O acetyltransferase 1)
- NUPR1 (nuclear protein 1, transcriptional regulator)
- SMAGP (small cell adhesion glycoprotein)
- FADD (Fas associated via death domain)
- AKAP8 (A-kinase anchoring protein 8)
- SETMAR (SET and mariner transposase domain methyltransferase)
- HIRIP3 (HIRA interacting protein 3)
- SRSF4 (serine and arginine rich splicing factor 4)
- FOSL1 (FOS like 1, AP-1 transcription factor subunit)
- ARHGEF5 (Rho guanine nucleotide exchange factor 5)
- KEAP1 (kelch like ECH associated protein 1)
- ZZZ3 (zinc finger ZZ-type containing 3)
- ADCY7 (adenylate cyclase 7)
- NSD1 (nuclear receptor binding SET domain protein 1)
- ZNF165 (zinc finger protein 165)
- AP5S1 (adaptor related protein complex 5 subunit sigma 1)
- HAS2 (hyaluronan synthase 2)
- COA7 (cytochrome c oxidase assembly factor 7)
- ZNF787 (zinc finger protein 787)
- ZNF562 (zinc finger protein 562)
- MTPAP (mitochondrial poly(A) polymerase)
- RIN2 (Ras and Rab interactor 2)
- SMYD5 (SMYD family member 5)
- VEGFC (vascular endothelial growth factor C)
- MISP (mitotic spindle positioning)
- METTL8 (methyltransferase 8, tRNA N3-cytidine)
- FAIM (Fas apoptotic inhibitory molecule)
- ZC3H7A (zinc finger CCCH-type containing 7A)
- LMNB1 (lamin B1)
- TACO1 (translational activator of cytochrome c oxidase I)
- IRF9 (interferon regulatory factor 9)
- FOXA1 (forkhead box A1)
- GTF2IRD1 (GTF2I repeat domain containing 1)
- CTCF (CCCTC-binding factor)
- SCO2 (synthesis of cytochrome C oxidase 2)
- PRKRIP1 (PRKR interacting protein 1)
- KAT5 (lysine acetyltransferase 5)
- NUDT2 (nudix hydrolase 2)
- LIF (LIF interleukin 6 family cytokine)
- PPCS (phosphopantothenoylcysteine synthetase)
- BCAR3 (BCAR3 adaptor protein, NSP family member)
- RBL1 (RB transcriptional corepressor like 1)
- SPHK1 (sphingosine kinase 1)
- SLC4A1AP (solute carrier family 4 member 1 adaptor protein)
- DECR2 (2,4-dienoyl-CoA reductase 2)
- VPS54 (VPS54 subunit of GARP complex)
- YARS2 (tyrosyl-tRNA synthetase 2)
- MSL2 (MSL complex subunit 2)
- SNRNP35 (small nuclear ribonucleoprotein U11/U12 subunit 35)
- NUP62 (nucleoporin 62)
- PMM2 (phosphomannomutase 2)
- RBM4B (RNA binding motif protein 4B)
- DDX54 (DEAD-box helicase 54)
